MGS164 Human acute quadriplegic myopathy v ctl PMID 14755723
Homo sapiens, Enrichr library SysMyo Muscle Gene Sets

Study: PMID:14755723
Set type: genes differentially expressed in disease samples or models against controls
Resource: http://sys-myo.rhcloud.com/

Up-regulated or higher (20):
- RASA1 (RAS p21 protein activator 1)
- ARFIP2 (ARF interacting protein 2)
- SMAD5 (SMAD family member 5)
- TGFBR3 (transforming growth factor beta receptor 3)
- RHOA (ras homolog family member A)
- MAPK14 (mitogen-activated protein kinase 14)
- RRAD (RRAD, Ras related glycolysis inhibitor and calcium channel regulator)
- GADD45B (growth arrest and DNA damage inducible beta)
- MAP3K7 (mitogen-activated protein kinase kinase kinase 7)
- SMAD1 (SMAD family member 1)
- RHOB (ras homolog family member B)
- TGIF1 (TGFB induced factor homeobox 1)
- MAP2K5 (mitogen-activated protein kinase kinase 5)
- TRADD (TNFRSF1A associated via death domain)
- CDKN1A (cyclin dependent kinase inhibitor 1A)
- MAP3K4 (mitogen-activated protein kinase kinase kinase 4)
- MAPK9 (mitogen-activated protein kinase 9)
- MYC (MYC proto-oncogene, bHLH transcription factor)
- ARHGAP1 (Rho GTPase activating protein 1)
- MAP3K5 (mitogen-activated protein kinase kinase kinase 5)
